Compound: indoprofen
Species: Homo sapiens
Database: DSigDB
Evidence: expression signature from Connectivity Map microarrays

Down in PC3 cells (1):
- CALR (calreticulin)

Up in PC3 cells (15):
ENO1, EIF5B, VDAC3, NUCKS1, SLC25A14, TWF1, UTP18, RPAIN, GRSF1, ANKRD12, HSP90B1, RHEB, TFG, ATP6V0E1, PGK1
